3hr monocrotaline
Rattus norvegicus, Enrichr library TG GATES 2020

Set type: genes differentially expressed in rat or human cells and tissues after a compound
Resource: https://toxico.nibiohn.go.jp/english/

Genes (562):
Abca1, Abcc4, Abcd3, Ablim3, Abt1, Acaca, Acly, Acvr1, Adora2b, Afg2b, Agap1, Agl, Ahctf1, Aif1, Akap8l, Akap9, Akr7a3, Alcam, Aldh1b1, Aldoa, ALDR5, Ambra1, AMD2, Amigo1, Anapc16,
Ankrd28, Ankrd33b, Ankrd44, Anks1a, Ano6, Ano7, Apex1, Por, Arhgap18, Arhgap24, Arhgap26, Arhgap6, Arhgef19, Arhgef3, Arid1b, Arl15, Arl16, Arl4a, Asap2, Ascc3, Asl, Asph, Atf3, Atp6v1b2, Atp8b1,
Atxn7l1, Axin2, B3gnt2, Bag5, Baiap2l1, Bcl3, Bcl6, Bet1l, Bltp1, Brix1, Btg2, Btrc, C11h21orf91, C5h1orf50, Cadm1, Cadps2, Cask, Cbll1, Ccdc120, Ccdc86, Ccdc91, Ccl4, Ccng1, Ccng2, Ccnl2,
Cdc42se1, Cdh17, Cdk14, Cdkn1a, Cebpz, Cers6, Cgn, Cgrrf1, Chn2, Ciapin1, Cipc, Clasp1, Clasp2, Clec16a, Clec4f, Cmip, Cnksr3, Cnppd1, Cobl, Cobll1, Col4a5, Corin, Cped1, Cpne8, Cpt1a,
Creld2, Crppa, Cry1, Csnk1d, Ctnnbl1, Ctsl, Cux1, Cyp3a9, Daam1, Dab1, Dapk1, Ddi2, Ddx10, Ddx17, Ddx18, Ddx21, Dennd1a, Dennd1b, Dhx58, Dlg1, Dnaaf9, Dnajb6, Dnajc13, Dock5, Dock8,
Dock9, Dpyd, Dym, Eef1e1, Eepd1, Efna5, Ehbp1, Ehmt1, Eif1-ps3, Eif1a, Eif4ebp3, Eif4g3, Elp4, Enc1, Eola1, Epha2, Ercc6, Erp44, Esrrg, Etl4, Evc, Exoc6, Exoc8, Ext1, Fam110c,
Fam149a, Fam222a, Fam53b, Fam53c, Fasn, Fbxl19, Fbxo30, Fbxw7, Fchsd2, Fdft1, Fgfr2, Fkbp5, Flcn, Fmo3, Fmo5, Fndc3b, Fnip2, Focad, Foxh1, Foxn3, Frk, Gabarapl1, Gar1, Gbp7, Gck,
Gcn1, Glcci1, Gne, Gnl3, Gpam, Gpatch4, Gphn, Gpr155, Gramd4, Gstm3, Gtf2f1, Gtf2h1, Gtpbp4, Gucy1b2, Heatr5a, Hectd4, Herc3, Hes1, Hes6, Higd1a, Hmgcr, Hmox1, Hnf4a, Hnrnpd, Homer1,
Hspa1a, Hspb8, Ier5, Ifit2, Iftap, Igfals, Inhba, Iqgap2, Itga6, Itpr1, Itsn1, Jarid2, Josd1, Jun, Junb, Kank2, Kif13a, Kif16b, Klf10, Klf11, Klf12, Klf13, Klf6, Klf9, Klhl21,
Kti12, L3hypdh, L3mbtl3, Large1, Limk2, Lin7a, Lmnb1, LOC100912151, LOC102549726, LOC102550045, LOC501038, Lpin2, Lrba, Lrig1, Lrp1, Lrp2, Lrp3, Lysmd2, Lyst, Macir, Mad1l1, Mafk, Magee1, Magi3, Manba,
Map3k20, Map3k4, Map4k3, Mat2a, Mcl1, Mcm10, Mdm2, Me1, Med27, Med30, Med7, Meis1, Meis2, Mex3b, Mgam, Mgat2, Mgll, Mical2, Mical3, Mpdz, Mphosph10, Mrpl47, Mt2, Mtor, Mybl1,
Mycbp2, Dtnb, Myo1d, Myo1e, Myo5b, NAIP3, Nav2, Ncdn, Ncoa1, Ncor1, Ndufaf4, Nek1, Nfia, Nfib, Nfkbiz, Nifk, Nip7, Nln, Nmnat3, Nnmt, Nol8, Nolc1, Nop56, Nop58, Np4,
Npas2, Nr1d1, Nr1d2, Nr3c2, Nsf, Nup205, Onecut2, Osbpl8, Otud1, P2ry1, Papss1, Pard3, Patj, Pbrm1, Pbx3, Pdcd6ip, Pde3b, Pdia4, Pdrg1, Pdzrn3, Peli2, Pgam5, Phf13, Phf14, Phf21a,
Phf23, Phldb2, Pilra, Pitpnc1, Pklr, Pkn1, Pla2g12a, Plcb1, Pld1, Plekhf2, Plxna2, Poc1b, Polr1b, Polr1f, Polr2a, Poteml2, Ppan, Ppat, Ppcs, Ppm1h, Ppp1r2, Ppp1r21, Ppp3ca, Pprc1, Prdm10,
Prim1, Prkag2, Prkdc, Prmt2ip, Prrc2c, Psd3, Ptk2, Ptpn3, Ptprd, Ptprf, Ptprk, Ptprm, Pus3, Pvr, Pxylp1, R3hdm2, Rab38, Rab40b, Rai14, Rapgef2, Rapgef5, Rarb, Rassf1, Rbfox2, Rbms1,
Rbms3, Rcbtb1, Rcbtb2, Rell1, Reln, Reps2, Retreg1, Rev3l, RGD1308143, Rgs16, Rhob, Riok2, Riox1, Ripk4, Rmdn2, Rnf103, Rnf113a2, Rnf138, Rnf139, Rnf144a, Rnf213, Rnf4, Rngtt, Rnmt, Rpa1,
Rpp38, Rreb1, Rrs1, Rsrc1, S1pr1, Sack1h, Scaper, Sclt1, Sdc4, Sec22b, Senp7, Serinc5, Sertad1, Sfmbt1, Sfmbt2, Sfxn5, Sh2d4a, Shank2, Shld2, Slc12a7, Slc20a1, Slc22a23, Slc25a15, Slc25a29, Slc25a32,
Slc26a1, Slc30a1, Slc35a4, Slc44a1, Slc4a4, Slc67a2, Slc6a4, Slc9a6, Smarca2, Smchd1, Smn1, Smurf2, Snd1, Snx24, Snx25, Sowahc, Sox6, Spata13, Spata2L, Spg21, Spidr, Spink1, Spring1, Sptbn1, Srpk2,
Srsf4, Srxn1, Stab1, Stambpl1, Stard13, Stbd1, Stimate, Stk17b, Stradb, Stx2, Stxbp6, Svil, Syne2, Tbc1d14, Tbc1d2, Tbc1d31, Tbcc, Tbl1xr1, Tcf12, Tcf7l1, Tcf7l2, Tdo2, Tead1, Terf2ip, Tet3,
Tfe3, Tgif1, Thbd, Thrb, Timm8a1, Tle1, Tmem131, Tmem185b, Tmem252, Tnfrsf12a, Tnrc18, Tnrc6b, Topbp1, Tp53rkb, Tppp, Trak2, Trib1, Trib3, Trim32, Trim36, Trio, Trmt10c, Trmt61a, Trrap, Tsc22d1,
Tsc22d2, Tsc22d3, Tshz1, Tslig2, Tsr1, Ttc3, Ttc7b, Ttc8, Ttpal, Tut1, Txlng, Txnip, Txnrd1, U2af1, Ubl4a, Ubr1, Ubr3, Usp24, Usp27x, Usp34, Usp9x, Utp3, Uvrag, Vasp, Vav2,
Vcpip1, Vegfc, Veph1, Vps13b, Vwa8, Wasl, Wdfy3, Wdr3, Wdr43, Wwc1, Wwc2, Ythdf2, Zbtb1, Zbtb38, Zcchc24, Zdhhc14, Zfand2a, Zfand5, Zfhx3, Zfhx4, Zfp36l2, Zfp385b, Zfp407, Zfp568, Zfp609,
Zfp612, Zfp622, Zfp639, Zfp655, Zfp770, Zfr, ZMIZ1OS1, Zmym4, Zmynd8, Znrf2, Znrf3, Zzef1
